Genes Down-Regulated In HD Fibroblasts Treated With ZFP-C Vs Control GSE127820
Homo sapiens, Enrichr library HDSigDB Human 2021

Study: GSE127820
Set type: gene signatures collected for Huntington's disease research
Resource: https://www.hdinhd.org/

Genes (1070):
AAGAB, ABCE1, ABHD10, ABHD17A, ABHD17C, ABHD2, ABR, ACO1, ACSL1, ACSL3, ACTR2, ACTR3, ADAM19, ADAMTS4, ADD3, ADK, ADORA2B, ADRM1, AFF2, AGFG2, AGO1, AGPAT5, AHCYL1, AHNAK2, AIFM2,
AK1, ALDH3A2, ALG2, ALS2, AMD1, AMN1, AMOT, AMOTL1, AMPD2, ANAPC5, ANGPT1, ANKDD1A, ANKRD11, ANKRD13A, ANO3, ANXA10, AP3D1, AQP1, ARCN1, ARF1, ARF5, ARHGAP18, ARHGAP22, ARHGEF12, ARHGEF28,
ARID1B, ARIH2, ARL4C, ARPC2, ARPC5L, ARPP19, ARSB, ARV1, ASB13, ASCC3, ASPH, ATAD3A, ATAD3B, ATAD3C, ATG101, ATG9A, ATP10D, ATP11B, ATP13A2, ATP1A2, ATP2A2, ATP2B1, ATP5F1B, ATP6V0A2, ATP6V1A,
ATP6V1C1, ATP6V1D, ATPSCKMT, ATRN, ATXN2, ATXN7, AURKA, B3GLCT, BAALC, BACE1, BASP1, BBOF1, BCCIP, BCL6, BCL7B, BDNF, BICD2, BIVM, BLOC1S5, BMP2, BMP8A, BMP8B, BPGM, BPNT2, BRI3BP,
BTBD3, BTBD6, BTF3L4, BZW2, C1RL, C2CD2, CACHD1, CACNA1A, CALM1, CALML4, CAMK2G, CAMK2N1, CAP1, CAPN2, CAST, CAVIN1, CAVIN4, CBLN4, CBR4, CBX2, CBX3, CBX6, CCDC14, CCDC150, CCDC22,
CCDC50, CCDC85A, CCL2, CCL7, CCM2, CCNI, CCNY, CCT4, CD14, CD7, CDCA4, CDH11, CDIP1, CDK14, CDK5RAP2, CDK6, CDR2, CDR2L, CEACAM21, CEMIP2, CEP131, CEP290, CERS2, CFAP298, CHMP2B,
CHN1, CHPF2, CHST2, CITED4, CIZ1, CLCF1, CLDN12, CLINT1, CLN5, CLSTN3, CLTC, CMKLR1, CMTM6, CNKSR2, CNN3, CNOT6L, CNOT7, CNOT9, CNPY3, COG2, COL10A1, COL5A3, COL6A3, COL7A1, COMMD7,
COPG1, COPRS, COQ10A, CORO2B, CPED1, CRIPT, CRY2, CSNK2B, CTHRC1, CTNNA1, CTNNAL1, CTNNBIP1, CTPS1, CTSA, CUL3, CUL4B, CXCL14, CXCL16, CXCL5, CXCL6, CXXC5, CYC1, CYP2C18, CYP2C19, CYP2C9,
CYRIB, DACT3, DAPK2, DAXX, DAZAP1, DCBLD2, DDB1, DDIT4L, DDX39A, DDX54, DENND5B, DGCR6, DGCR6L, DGCR8, DHCR24, DIAPH1, DIMT1, DIP2C, DISP2, DLG2, DMAC1, DNAAF5, DNAH11, DNAJA2, DNAJB4,
DNAJB9, DNAJC14, DNAJC5, DNAJC9, DNER, DNMT1, DNTTIP1, DOCK4, DOCK5, DOLPP1, DPF1, DSEL, DUSP10, DVL1, DVL1P1, DYM, DYNC1I2, DYRK2, E2F7, EBP, ECE2, ECPAS, ECSCR, EDC4, EDEM1,
EFHD2, EFNB1, EFNB2, EFTUD2, EGR1, EGR3, EHD3, EI24, EIF2AK3, EIF3I, EIF4G2, EIF5, EIF5B, ELAVL1, ELK1, ELOVL5, EMCN, EMILIN1, EMILIN3, ENC1, ENKD1, ENPP1, ENTPD4, EPDR1, EPHA4,
EPHB2, EPM2AIP1, EPN1, EPRS1, ERAL1, ERBIN, ERCC1, ERG, ETV1, EWSR1, EXT1, EXTL3, FAAP100, FAAP20, FAM110B, FAM171A1, FAM171B, FAM174C, FAM20C, FAM234B, FAM50B, FARP1, FBLIM1, FBXO47, FBXO9,
FBXW5, FCHSD2, FDX1, FEN1, FGD6, FGFBP3, FGFR1, FKBP11, FKBP14, FLNC, FN1, FNDC3B, FNDC4, FRMD4A, FTSJ1, FURIN, FUS, FUT8, FZD4, FZD7, GABBR2, GABPA, GAK, GALNT5, GAS6,
GATAD2A, GCLC, GDAP2, GDF6, GDPD5, GEMIN5, GFPT2, GHDC, GJC1, GLIPR1, GLIS2, GLS, GMEB1, GMPPB, GNAI1, GNAI2, GOLGA3, GORASP2, GPC1, GPC4, GPM6A, GPN1, GPR137C, GPR153, GPR176,
GPSM2, GRK6, GRSF1, GSE1, GSPT1, GSR, GSTA1, GSTA2, GSTA3, GSTA5, GTF2H1, GTF3A, GTF3C1, GTPBP4, GUCY1B1, GULP1, H6PD, HAPLN1, HARS1, HAS2, HCFC1, HDAC2, HDGFL3, HDLBP, HECW2,
HERC2, HGF, HIVEP3, HMG20B, HMGB1, HMGCR, HMGXB3, HNRNPAB, HNRNPD, HNRNPR, HNRNPUL1, HOMER2, HOMER3, HOOK3, HOXB2, HPCAL1, HRCT1, HS2ST1, HS3ST3A1, HS3ST3B1, HS6ST1, HSD17B10, HSP90AA1, HSP90AA4P, HSP90AB1,
HSP90AB3P, HSPA5, HSPB8, HSPH1, HTR2A, HTRA1, HTT, HYOU1, ICAM1, IDE, IDH3A, IFI30, IFNAR2, IFRD1, IL11, IL18R1, IL27RA, IL33R, ILF2, IMMT, IMPDH1, INA, INPP4B, INPP5A, INTS10,
INTS7, IPO7, IPO9, IQCB1, IRF2BPL, IRGQ, IRS1, ITGA3, ITGA5, ITGB7, JAGN1, JMJD6, JOSD1, KATNAL1, KCMF1, KCNK1, KCNK6, KCTD12, KDELR2, KDM1A, KHDRBS1, KHDRBS3, KIAA0232, KIAA1549, KIF1B,
KIF26B, KIF3B, KIF3C, KIF7, KLF16, KLHL42, KPNA4, KRTAP2-1, KRTAP2-2, KRTAP2-3, KRTAP2-4, KTN1, KXD1, L3MBTL2, LACC1, LAMP1, LANCL2, LAPTM5, LARGE1, LARP4, LASP1, LAYN, LBR, LEPROTL1, LETM2,
LFNG, LIFR, LIMCH1, LIN54, LMAN2L, LONP1, LOXL4, LPGAT1, LPXN, LRFN4, LRFN5, LRP8, LRPPRC, LRRC32, LRRC59, LRRC8A, LRRFIP2, LSAMP, LTB4R, LTBP3, LY6G5B, LYPD6B, MAB21L1, MACROH2A1, MAGED1,
MAGI1, MAGI3, MAK16, MAMLD1, MAN1A2, MAN2A1, MANF, MAP1A, MAP1B, MAP2, MAP2K4, MAP3K20, MAP4K4, MAPK1, MAPK9, MAPKAP1, MAPKAPK3, MAPKBP1, MAPRE1, MARCHF4, MAT2A, MAZ, MBD3, MBD5, MBNL1,
MBOAT7, MCHR1, MCMBP, MDN1, MED27, METTL9, MFAP3L, MFSD1, MFSD2A, MGLL, MICAL2, MICALL1, MKKS, MLEC, MLLT11, MLLT3, MMP16, MOK, MORF4L2, MOXD1, MPDU1, MPRIP, MREG, MRPL3, MRPL35,
MRPL54, MRPS16, MRPS24, MRPS28, MTCL2, MTRF1L, MUTYH, MXRA7, MYADM, MYB, MYH9, MYO5A, MYO6, NAAA, NAP1L1, NAP1L3, NAV3, NCOA5, NDST1, NECTIN1, NEDD4L, NEGR1, NEIL1, NEK6, NELFCD,
NES, NETO2, NEURL2, NF2, NHSL3, NIBAN2, NISCH, NLRP1, NOD2, NOL10, NOL4L, NOP56, NOTCH3, NPAS2, NPHP4, NPL, NPM1, NPR3, NQO1, NR2F2, NR4A1, NRN1, NRP1, NRP2, NSF,
NSFL1C, NSMAF, NSUN2, NT5DC3, NUCLEOLIN, NUDC, NUDCD3, NUDT4, NUMBL, NUP188, NXN, OGFOD1, OLA1, OPHN1, OR2L13, OR5D18, ORAI2, ORC4, OSBPL11, OSBPL3, OSBPL8, OTUD3, P2RX5, P3H1, P3H2,
PABPC4, PALLD, PAPSS2, PAQR5, PARVB, PBX3, PCBP2, PCDH19, PCDH7, PCDHA1, PCSK1, PCSK9, PCYT1A, PDE4DIP, PDE5A, PDE7B, PDGFD, PDIA4, PDLIM4, PDS5B, PDXP, PEAK1, PEDS1, PEDS1-UBE2V1, PEMT,
PER2, PEX19, PFAS, PFN2, PGD, PGM3, PGP, PGRMC1, PHACTR2, PHF20L1, PHF21A, PHKG2, PHLDA1, PHLDA2, PHLDB2, PI16, PI4KA, PIGF, PIK3CD, PIM1, PIP4K2A, PIP4P2, PITHD1, PITPNA, PITRM1,
PITX2, PLA2R1, PLAUR, PLBD1, PLCXD1, PLOD3, PLPP5, PLS3, PLXNA4, PLXNB2, PMEPA1, PNP, PODNL1, POFUT1, POGLUT2, POLM, POLR2C, POLR3H, POM121, POM121B, POM121C, PORCN, PPARA, PPARD, PPM1G,
PPP1CA, PPP1CC, PPP1R13L, PPP1R14C, PPP1R1C, PPP3CA, PPP3CB, PPP4C, PPP6R2, PPP6R3, PRDM10, PRDM8, PRDX6, PREPL, PREX1, PRICKLE1, PRKACB, PRKAR1A, PRMT6, PRR27, PRR7, PRRX1, PSD4, PSMC1, PSMD11,
PSMD2, PSMD3, PSMD7, PSME4, PTBP1, PTDSS1, PTGER2, PTGER4, PTGS2, PTHLH, PTP4A1, PTP4A2, PTPN12, PTPN3, PTPRB, PTPRE, PTPRK, PTS, PTTG1IP, PUM2, PURA, PUS3, PWWP3A, PYGB, QSER1,
QSOX2, QTMAN, RAB1A, RAB38, RAB3A, RAB7A, RAD23A, RAET1E, RAET1G, RAET1L, RAI1, RANBP9, RAP2C, RAPH1, RARS1, RASA1, RBBP9, RBM14, RBM14-RBM4, RBM39, RBPJ, REXO2, RFLNA, RFLNB, RFX8,
RGCC, RGMB, RGS10, RGS4, RHOB, RHOBTB2, RHOBTB3, RHOQ, RIC8A, RIMS1, RNASEH1, RNF121, RNF128, RNF145, RNF215, RNF7, ROR1, RPAIN, RPS26, RPS26P11, RPTOR, RRP15, RSAD1, RSPH6A, RTF2,
RUNX2, S100A16, S100G, S1PR3, SAMD3, SATB1, SBDS, SCARF2, SCHIP1, SCUBE2, SDC4, SEC13, SEC14L2, SEC16A, SEC16B, SEC23B, SEC24C, SEC61A1, SEH1L, SEL1L3, SELENOI, SELENOT, SELENOV, SEMA4B, SEMA6D,
SEMA7A, SERINC2, SERP1, SERPINB2, SERPINB8, SESTD1, SET, SETBP1, SETSIP, SFPQ, SFXN5, SGCD, SGF29, SGTB, SH2B3, SH3BGRL2, SH3BP1, SH3BP5L, SHC1, SHC3, SHISAL1, SHTN1, SIK2, SIK3, SIN3B,
SIPA1L2, SLAIN2, SLC16A2, SLC19A1, SLC19A3, SLC1A1, SLC20A1, SLC25A17, SLC25A27, SLC25A32, SLC26A2, SLC27A3, SLC29A3, SLC33A1, SLC35C1, SLC35D1, SLC35D4, SLC35E1, SLC35F2, SLC35G1, SLC36A1, SLC38A12, SLC41A2, SLC4A4, SLC7A11,
SLX4, SMAP2, SMARCC1, SMNDC1, SMTN, SNAP47, SNPH, SNRNP27, SNRPB, SNRPD1, SNTB2, SORBS2, SORCS2, SPOCD1, SPOPL, SPP1, SPRR1A, SPRR2A, SPRR2B, SPRR2D, SPRR2E, SPRR2F, SPRR2G, SPRY4, SRP72,
SRPK1, SRPX, SRRD, SRSF1, SRSF6, SRSF9, SSR1, SSRP1, SSU72, SSX2IP, ST3GAL2, ST3GAL4, ST3GAL5, ST6GALNAC5, STAB1, STAC, STARD7, STAT5B, STC1, STIM2, STK39, STKLD1, STMN3, STRAP, STX1A,
STX6, STXBP5, STXBP6, SURF4, SUSD6, SYDE1, SYNCRIP, SYT14, TACC1, TACSTD2, TAGLN, TALDO1, TANGO2, TAOK3, TASOR, TAX1BP3, TBC1D20, TCEAL3, TCEAL5, TCF3, TCF7, TCOF1, TDP1, TEDC2, TENT4B,
TERF2IP, TEX2, TGM2, THAP11, THAP12, THBS1, THY1, TIMM17A, TIMP3, TIPE3, TJP2, TKT, TMEM117, TMEM120A, TMEM127, TMEM131L, TMEM138, TMEM150A, TMEM158, TMEM167A, TMEM183A, TMEM183BP, TMEM184B, TMEM200A, TMEM245,
TMEM263, TMEM41A, TMEM63B, TMEM64, TMOD2, TNFRSF11A, TNFRSF11B, TNFSF9, TNIP1, TOMM34, TOMM70, TOR1B, TOR4A, TOX, TPD52L2, TPM2, TRAF3, TRAPPC6B, TRIB2, TRIM2, TRIM55, TRIM8, TRIOBP, TRMT10B, TRNP1,
TSHR, TSLIG3A, TTC13, TTC14, TTC3, TTL, TUBA1C, TUBA4A, TUBB4B, TUSC1, TXNDC11, TXNDC5, TXNRD1, UBA5, UBAC2, UBASH3B, UBE2E3, UBE2J2, UBE2S, UBQLN1, UBR7, ULBP1, ULBP2, ULBP3, UNC5B,
UPP1, URM1, USF2, USP13, USP22, USP39, VAPA, VCL, VDAC1, VGLL3, VMP1, VPS4A, VPS53, VTI1B, WASF3, WDR1, WDR18, WDR26, WNT2B, WNT5B, WSB2, YKT6, ZBTB18, ZBTB2, ZBTB40,
ZC3H14, ZDHHC3, ZEB1, ZFC3H1, ZFP91, ZFPM2, ZFYVE28, ZMPSTE24, ZMYND19, ZNF207, ZNF24, ZNF32, ZNF365, ZNF512, ZNF638, ZNF703, ZNF780A, ZNF780B, ZNF804A, ZNF878
